# brompheniramine-4013

Organism: Homo sapiens
Source: Harmonizome dataset CMAP Signatures of Differentially Expressed Genes for Small Molecules
Set type: small molecule perturbation
Association: gene-small molecule associations by differential expression of gene following small molecule perturbation
Measurement: gene expression by microarray

Increased expression (98):
THBD PRORP CYP1A1 PGM5 LDB2 SLC16A7 GSK3A SLC25A37 CCDC186 TRPM3 DST KRT23 TNFSF4 HPS1 DDIT3 TTLL4 ZNF75D GNRHR ZNF391 CHM ZFHX2 CYP2B7P TNS1 SEC14L5 RXRB
CCL2 TPP1 CD82 ENTPD4 PIP5K1A EPHA5 DTNA TSPAN8 AOAH VAMP2 PPP1R15A PRY MTMR3 EML2 AP1S1 PHTF2 KCNJ3 DBNDD1 MRPL20 NR1H4 HIPK3 CEP162 IL6 LINC00652 PBX2
PI4K2A NR3C2 SCARB1 PRELID3A BEND5 TRAPPC9 RHOBTB3 PKN2 PTGS2 MLLT10 HSP90B1 ASIC4 SRSF5 PRKCI XIST LRRN3 RYK ACADS N4BP2L2 SUSD5 NTRK2 SYCP2 QTGAL CASP8 GFRA1
PPP4R4 FAM162A PCNX2 SCD ZNF639 NF1 APBB2 DIO3 DTX2P1-UPK3BP1-PMS2P11 PIGR KRT9 TRIM3 CXCL8 AMPH NEFM KIF1C TBX2 ADD2 SLC11A1 CEACAM6 APOE LDB1 PTBP3

Decreased expression (94):
ABCA3, ABCB8, ALOX12, ALOX15B, ARMCX4, B9D2, BFSP1, BMP15, CA9, CAPN15, CCT6B, CDON, CEL, CHI3L2, CHKB, CLUHP3, CNIH3, CNR2, COL9A3, CORO2B, CORT, CPLANE1, CPPED1, CYP39A1, DDN,
DENND2D, DNAH17, DNAJC28, EDN1, ELSPBP1, EXOSC1, FAM204A, FBXO2, FLT4, GLS2, GRAMD4, GRM4, GRM6, GUCY1B2, H3C1, HSPB6, HTR1D, IFNA14, IFNA17, IFT54, IGLL1, INPPL1, ITGB7, ITPKA, KCNJ12,
KIRREL1, LOC100286895, LOC100287590, LRRC15, LRRK1, LSM14B, LYPD3, MAP3K7CL, MX1, MYO1F, NAG18, NDUFAF5, NINL, NIPAL2, NME5, NTRK1, NTSR1, PACS1, PAQR5, PDE6B, PLEKHG6, PLXNB3, PMCH, PRR4, RIN1,
RNF2, S100A3, SARS2, SLAMF7, SLC22A14, SLC25A23, SLC9A2, SMR3A, SPTBN2, STAB2, STARD5, SULT1B1, TFAP4, TNFRSF8, TSNAXIP1, ZNF268, ZNF37BP, ZNF528, ZXDB
